Organism: Homo sapiens
Source: Harmonizome dataset CM4AI KOLF21J CRISPRi Gene Perturbation Atlas
Set type: gene perturbation
Association: gene-gene perturbation associations by differential expression of gene A following perturbation of gene B
Measurement: gene expression by RNA-seq

Increased expression (249):
ZNF492, RBM20, HCRTR2, SDSL, LHB, EPGN, FBXO40, PCDHGA7, IL16, P2RY13, GJD2, ESR1, TBC1D10C, ZNF703, SCN10A, PI15, GPR68, TTPA, ITGAM, TEX12, ARHGAP40, KRTAP13-4, LOXHD1, ZPBP, ALB,
LDHC, MYO1G, RAX, PRODH2, PRDM12, DPEP2, AKR1C2, OR52A5, SLC46A2, CEMP1, OR1I1, COLEC10, GPR52, OR52H1, SLC26A4, CELA3A, FBXL8, MPEG1, GPR101, NCF1, TNFSF15, F2, OCSTAMP, C11orf86, GFI1,
SFTPB, BHLHE40, TDRD9, TMEM217, CRH, PECAM1, OC90, BATF, SIGLEC9, OR10A4, DSG3, CACNA1I, LYVE1, SIGLEC7, S100A3, LONRF3, LGI1, BRICD5, LURAP1L, FAM90A12, NECTIN4, IRAG2, SLC7A13, GBP4, SCEL,
TAF9B, SLC2A5, MYZAP, MYEOV, MYPN, CFAP157, CGB3, MPIG6B, CIMIP2C, EPCIP, DPEP2NB, CPNE8-AS1, MDFIC2, H4C14, CCDC197, CFAP107, DEFB131B, SPDYE9, OR52E6, ZNF705G, GATA6, TUBA3D, NKX2-6, FAM170A, RAET1E,
USH1G, LOC124906892, PDILT, SBK3, CFHR3, SIX2, EDAR, AMBP, CLIP4, PRDM7, CNGA3, CNTN6, PNPLA1, LRRC73, CELA2A, C1QL4, TPTE, CXCL11, CBLN3, COL20A1, KCNK4, COX6A2, SLITRK6, CCDC179, FUT6,
FGF10, CLCA2, WFDC10A, PRSS33, ARMCX5-GPRASP2, SULT1C3, CHRNA1, DHH, ZC3H12D, ALDH3B2, CLEC4D, NACA2, PCDHGB2, P2RX7, ERICH3, LCNL1, ZNF541, BTNL9, HSPB7, CLRN1, CLRN2, C2orf66, PRR15L, NPHS2, NT5DC4,
TEX36, FXYD1, RASGRF1, GPR150, SNAI2, MEPE, FKBP1C, FGF9, SGCG, GSDMC, DDX53, TLDC2, PRDM8, SLC22A9, NKX6-3, CLEC2A, DYNC1LI1, CLEC9A, SLCO1C1, SIGLEC15, SLX1B, GREM1, TTF1, TCN1, SI,
NYX, MYLK2, THEMIS, IL17F, IDI2, SLC1A1, AK2, ARHGAP25, MKS1, UTP3, IGDCC3, SACK1A, ROCK1, COQ8A, BBS12, TRPV2, PCDH12, IL1A, LPAR5, RRP7A, TBCK, TMEM79, LEMD1, SLIT2, FANCA,
PGAM5, ISOC1, RUVBL2, CHRM1, P2RX3, TBPL1, ITPKA, ZNG1E, VAV3, PARG, LRRTM3, OTOGL, SATL1, MRPL57, ALKBH2, MXRA7, SPATA33, ARHGEF39, GARIN5A, RPS29, DCDC2, ZNF395, CHST1, CIPC, KCNH2,
FARSA, IGFBP4, GTF3C4, TM9SF1, PFN1, GSTZ1, MGST1, HNRNPA3, L2HGDH, CWC15, SYCP1, EVI2A, DND1, ZNF471, BOLL, ACTA1, BAIAP3, SIAH3, TAPBPL, PRMT7, RHOXF1, CTNNB1, TMT1A, CELSR3

Decreased expression (138):
PSORS1C2, IRX3, TMEM200B, PTPN22, RUFY4, AGT, FAM161B, PAPOLB, NR4A2, LOXL4, ANGPTL3, LRRC56, BIN2, IL12A, MAGEB17, SERTM1, PRG4, DLX4, SDR16C5, HBQ1, CXCL14, CATSPERD, CCDC17, CIMAP2, JUND,
ADTRP, SLC25A41, COL16A1, TUBB8, MS4A15, DYDC1, C2CD4B, FBXO47, LYPD1, MOG, CEBPA, MAB21L1, HSD17B1, CHST5, CEP112, JARID2, MED1, FPGT, TMC7, CASP8AP2, SEMA3B, EPHA3, DTX3, EPB41L5, ZCCHC17,
UBE2Q1, LRATD1, HSH2D, THBS1, SRP14, HPSE, FAM110D, CDC23, PPP1R13B, UPF1, FAM178B, NPPC, MICU2, CFAP52, CCDC3, SESTD1, RAB33B, ENO4, PRORP, ANTXR2, DOC2B, GMDS, TUBD1, PLD5, GTF2I,
EMC6, CES3, EIF3C, LHX4, KIF2C, MUTYH, ATP13A3, NEK10, OBSCN, AP3B1, WDR7, ARSD, SPINK1, ISM2, HYAL1, ZBTB44, WIZ, EOLA1, SFRP5, PYGO1, GET4, SPEF1, SLC38A2, KDR, SLC25A53,
AIFM3, PCNX1, SLC49A4, ENG, DMTF1, NFKBIZ, TMEM266, PHAX, KIF20A, LRRC3B, PRKAG2, PM20D1, CHLSN, TGFBR3L, YKT6, SSC4D, CACNG4, OSBPL11, TBCC, CHST7, PPP1R9A, DNAJC3, PATZ1, TTC19, MRRF,
MPZL1, NTNG2, MICU1, GTF2B, FBXW7, KIAA1143, HELQ, ARHGEF10L, ZNF284, EDNRA, ZNRF1, CSTPP1, TXNDC17

Gene list: FASLG
Fas ligand (TNF superfamily, member 6). This gene is a member of the tumor necrosis factor superfamily. The primary function of the encoded transmembrane protein is the induction of apoptosis triggered by binding to FAS. The FAS/FASLG signaling pathway is essential for immune system regulation, including activation-induced cell death (AICD) of T cells and cytotoxic T lymphocyte induced cell death. It has also been implicated in the progression of several cancers. Defects in this gene may be related to some cases of systemic lupus erythematosus (SLE). Alternatively spliced transcript variants have been described. [provided by RefSeq, Nov 2014] (NCBI Entrez Gene Database, 356)
